Organism: Homo sapiens
Source: Enrichr library LINCS L1000 Chem Pert Consensus Sigs
Set type: genes differentially expressed after treatment with a drug or compound
Resource: https://maayanlab.cloud/sigcom-lincs/#/Download

Up-regulated or higher (245):
PBX3, CALCB, TENM3, ELOVL5, TPH1, BHLHE41, ADO, MMP1, GMFG, PLA2G4C, PDZK1, JAM3, TMEM176A, PIN1, CD52, FNBP1, KCNJ2, AQP3, LAMP3, APOD, TPSB2, PLK2, CCND2, GATM, LSM5,
EPHA3, ACTC1, RBM34, LDB2, LMO3, ICAM2, GBP1, SNX10, DLC1, FABP7, HMGCS1, PLXDC1, SLC1A3, ARHGDIB, SPRY1, GNG11, PNMA2, COL5A2, SNAP25, EGFL6, GIMAP6, MFAP2, NMI, GLDC, RNASE6,
TMSB15A, KDR, WIF1, PRUNE2, NTRK2, SIDT2, FLRT3, RGS5, HLA-DQB1, CACNA1A, COBL, CPVL, ADGRL2, XYLT1, MEF2C, CA2, SCUBE2, CCL5, NKX2-2, MMP7, P3H2, TOR1A, KLK2, AHR, STARD13,
PLXNA2, KRT10, GALNT11, NBL1, CRYM, TNFAIP6, THBS4, CXCL14, FGFR1, ATP1A2, SLC4A4, NEFH, NPY, NFATC3, MGLL, PADI2, MYBPC1, COL3A1, SRGN, NRN1, NDN, SPINK1, MAPT, DMBT1, FERMT2,
IGF2BP3, AKR7A2, RGS4, CPE, SYT1, BEX1, SASH1, RTN2, NRCAM, IFI44L, IFIT1, NNMT, MFNG, KIF20A, CCK, HLA-DQA1, TFPI, IRF8, FSD1, SCGN, MYOM2, BCAS1, CD93, SPINK2, GPRC5A,
SV2C, CALCRL, DKK2, ENPP2, SMC1A, EFNB2, TAPBPL, LRP2, TRIM36, PKIA, ADCY2, TMEM176B, TBC1D4, FGF13, VAMP1, SFTPD, DPP4, MMRN1, SCGB2A2, CD69, TNFSF10, NETO2, DHDDS, ABCA5, PDLIM3,
KRT7, PPP1R1A, IPO13, SPARCL1, CHN2, SEZ6L2, GIMAP4, GPER1, TPSAB1, CHGA, LXN, KRT1, ZBTB16, TNC, PTGER4, MAP2K5, RAB14, KCNJ16, FABP4, PLIN2, LAMA4, CPM, HSPB8, SLIT2, CYP26B1,
MT1M, CYTL1, CYP1B1, TAOK3, LST1, GNAQ, ISG15, KCNK3, POSTN, SERPINI1, A2M, BBOX1, SLC38A1, ADGRL4, RHOBTB3, LYPD1, HOPX, IFI44, SPAG16, ZIC1, EGR2, CDCA4, HLA-DPA1, VWF, KRT2,
PIP, INPP4B, ACAA1, RET, CDH5, DNAJA3, BTBD3, TEX30, SCG2, ITM2A, PCSK1, TUBA1A, ENPEP, LAMP5, TIE1, ARMCX2, PTN, NOX4, CD36, ARHGAP29, PAK1, ACAA2, AGAP1, ACSL1, SFTPC,
BATF3, DES, SFTPA2, ABHD6, OLFML3, CASP10, ALOX15B, NEFM, RGS1, SCGB1D2, CLEC2B, RNF128, HPGD, SULT1C2, PTPRN2, CRAT, MAGEH1, FAR2, AZGP1, COLEC12

Down-regulated or lower (244):
ACAT2, ACKR3, ACTB, ADCY1, ADGRE1, ADH5, ADIPOR1, ADM, AEBP1, AHSG, AIDA, AK1, AKR1B10, ALAS2, ALB, ALDH2, ALDOC, ANKRD28, ANXA2, AOPEP, AP5M1, APOH, AREG, ARRB2, ASB13,
ASNS, ATXN1, AUTS2, BANF1, BLNK, BLVRB, BPGM, BSG, BTG3, C2CD2, CA12, CAPNS1, CARMIL1, CASP2, CASP8, CCDC69, CD55, CD9, CDK2AP2, CDKN1A, CETN2, CFD, CHMP1B, CHPT1, CHST3,
CLU, CNOT4, COBLL1, COG2, CSNK1A1, CST3, CSTA, CSTB, CTNNB1, CXCL5, DCK, DDOST, DEFB1, DEPTOR, DHRS1, DIDO1, DSP, EIF1AY, EIF2S3, EIF3I, EIF5A, ELF1, EPB41L4B, EPCAM, EPHX1,
ESD, ESR1, EYA2, FAM13A, FCGBP, FERMT1, FGFBP1, FLNA, FST, GALNT3, GANAB, GCLC, GPI, GPX2, GSTP1, HDDC2, HEBP1, HGF, HIGD2A, HMBS, HNRNPL, IARS2, ID1, ID2, IGFBP1,
IGFBP2, IGFBP6, IKZF1, IL1R1, IL1R2, ITGB1BP1, ITGB4, ITPR3, KCNN4, KDM5D, KDM7A, KIN, KLK10, KRT13, KRT18, KRT19, LAMB3, LAMC2, LASP1, LGALS3, LITAF, LSP1, LTBP1, LTBP3, LTF,
LZTS3, MAGEA3, MAGEA6, MAOA, MBNL2, MID1IP1, MINK1, MMP19, MOCOS, MOSPD1, MPO, MST1, MTMR1, MUC1, MUC5B, MXI1, MYB, MYO1D, MYO5C, NAT1, NGRN, NQO1, NR1H2, NUCB2, NUPR1,
ODC1, OXA1L, PAEP, PALLD, PDE10A, PDIA3, PDIA6, PERP, PFKFB3, PFN2, PI3, PIK3R1, PITX1, PLEK2, PLSCR3, POLD4, POLR2I, PPID, PRAME, PRELP, PSD3, PSMF1, PTPN2, R3HDM4, RBM38,
REG1A, RFTN1, RHCG, RIN2, RIPK4, RMND1, ROCK2, RPS6KA1, RSL1D1, RWDD2B, S100A11, S100A14, SAT1, SCNN1A, SDC1, SDC2, SELENBP1, SELENOP, SERF2, SERPINA1, SERPINB1, SERPINB9, SFRP1, SH3TC1, SHB,
SIAH2, SLC17A9, SLC25A37, SLC2A1, SLC30A1, SLC39A4, SLC4A1, SLC6A8, SLC7A11, SORL1, SPP1, SPRR3, SSR3, SSX2IP, ST3GAL5, STAR, STX6, STXBP2, SULT1A1, TBL1X, TGFBI, TGIF1, TMEM50B, TNIP1, TNS3,
TOM1L1, TPD52L1, TRIM16, TUBB, TXNIP, UBE2E3, UBXN7, UCP2, USP34, USP46, USP9Y, UTP3, VAMP8, VDAC1, WDR41, WFDC2, WT1, XPO7, ZNF652

Gene set: Amprenavir
